CPC006 SNGM 6H-BRD-K53903639-80.0
Homo sapiens, Enrichr library LINCS L1000 Chem Pert

Set type: genes differentially expressed after treatment with a drug or compound
Resource: https://clue.io/

Up-regulated or higher (112):
- ABCC8 (ATP binding cassette subfamily C member 8)
- ABR (ABR activator of RhoGEF and GTPase)
- ADAM17 (ADAM metallopeptidase domain 17)
- ADAMTS9 (ADAM metallopeptidase with thrombospondin type 1 motif 9)
- ADRA1D (adrenoceptor alpha 1D)
- AGRN (agrin)
- AKT1 (AKT serine/threonine kinase 1)
- ALPK1 (alpha kinase 1)
- ALPK3 (alpha kinase 3)
- ANK1 (ankyrin 1)
- ANKRD2 (ankyrin repeat domain 2)
- APLNR (apelin receptor)
- APOC1 (apolipoprotein C1)
- APPBP2 (amyloid beta precursor protein binding protein 2)
- APRT (adenine phosphoribosyltransferase)
- AQP4 (aquaporin 4)
- ARFGEF1 (ARF guanine nucleotide exchange factor 1)
- ARPC2 (actin related protein 2/3 complex subunit 2)
- ARTN (artemin)
- ATF5 (activating transcription factor 5)
- ATG5 (autophagy related 5)
- ATP5PD (ATP synthase peripheral stalk subunit d)
- ATXN7L1 (ataxin 7 like 1)
- AZGP1 (alpha-2-glycoprotein 1, zinc-binding)
- BAX (BCL2 associated X, apoptosis regulator)
- BCAT2 (branched chain amino acid transaminase 2)
- BCKDHB (branched chain keto acid dehydrogenase E1 subunit beta)
- BHLHE40 (basic helix-loop-helix family member e40)
- BIN1 (bridging integrator 1)
- BTBD7 (BTB domain containing 7)
- BTF3 (basic transcription factor 3)
- BTF3P11 (basic transcription factor 3 pseudogene 11)
- CAMK2B (calcium/calmodulin dependent protein kinase II beta)
- CAPNS1 (calpain small subunit 1)
- CAV1 (caveolin 1)
- CCDC144A (coiled-coil domain containing 144A)
- CCDC92 (coiled-coil domain containing 92)
- CCR3 (C-C motif chemokine receptor 3)
- CD36 (CD36 molecule (CD36 blood group))
- CDC23 (cell division cycle 23)
- CDH2 (cadherin 2)
- CDKN2D (cyclin dependent kinase inhibitor 2D)
- CIB2 (calcium and integrin binding family member 2)
- CLEC16A (C-type lectin domain containing 16A)
- CRYGA (crystallin gamma A)
- CRYGB (crystallin gamma B)
- CRYGC (crystallin gamma C)
- CYLD (CYLD lysine 63 deubiquitinase)
- CYP4B1 (cytochrome P450 family 4 subfamily B member 1)
- DCAF11 (DDB1 and CUL4 associated factor 11)
- DDX27 (DEAD-box helicase 27)
- DDX31 (DEAD-box helicase 31)
- DENR (density regulated re-initiation and release factor)
- DHRS12 (dehydrogenase/reductase 12)
- DHX9 (DExH-box helicase 9)
- DNAH3 (dynein axonemal heavy chain 3)
- EGLN1 (egl-9 family hypoxia inducible factor 1)
- EPS8 (EGFR pathway substrate 8, signaling adaptor)
- ERG (ETS transcription factor ERG)
- FLJ11292
- FNDC4 (fibronectin type III domain containing 4)
- FRZB (frizzled related protein)
- FUBP1 (far upstream element binding protein 1)
- GAR1 (GAR1 ribonucleoprotein)
- GFRA3 (GDNF family receptor alpha 3)
- GNAI3 (G protein subunit alpha i3)
- GPRASP3 (G protein-coupled receptor associated sorting protein family member 3)
- HES1 (hes family bHLH transcription factor 1)
- HESX1 (HESX homeobox 1)
- HGF (hepatocyte growth factor)
- HLA-DRA (major histocompatibility complex, class II, DR alpha)
- HNRNPA3 (heterogeneous nuclear ribonucleoprotein A3)
- IFT74 (intraflagellar transport 74)
- IL27RA (interleukin 27 receptor subunit alpha)
- INO80B (INO80 complex subunit B)
- ITGB3 (integrin subunit beta 3)
- ITM2B (integral membrane protein 2B)
- KCNQ1 (potassium voltage-gated channel subfamily Q member 1)
- KDELR2 (KDEL endoplasmic reticulum protein retention receptor 2)
- KIF5C (kinesin family member 5C)
- KLF3-AS1 (KLF3 antisense RNA 1)
- LHCGR (luteinizing hormone/choriogonadotropin receptor)
- MPP3 (MAGUK p55 scaffold protein 3)
- MSH6 (mutS homolog 6)
- MTF2 (metal response element binding transcription factor 2)
- NALF2 (NALCN channel auxiliary factor 2)
- NPBWR2 (neuropeptides B and W receptor 2)
- NR1H2 (nuclear receptor subfamily 1 group H member 2)
- NR2F6 (nuclear receptor subfamily 2 group F member 6)
- NUBP2 (NUBP iron-sulfur cluster assembly factor 2, cytosolic)
- OGG1 (8-oxoguanine DNA glycosylase)
- PACSIN3 (protein kinase C and casein kinase substrate in neurons 3)
- PLS1 (plastin 1)
- PMPCA (peptidase, mitochondrial processing subunit alpha)
- PNLIPRP2 (pancreatic lipase related protein 2 (gene/pseudogene))
- PPP2R5D (protein phosphatase 2 regulatory subunit B'delta)
- PRDX6 (peroxiredoxin 6)
- PRKCI (protein kinase C iota)
- PROS1 (protein S)
- PSMB5 (proteasome 20S subunit beta 5)
- PXN (paxillin)
- RARB (retinoic acid receptor beta)
- RETREG2 (reticulophagy regulator family member 2)
- SKP1 (S-phase kinase associated protein 1)
- SNHG20 (small nucleolar RNA host gene 20)
- ST3GAL6 (ST3 beta-galactoside alpha-2,3-sialyltransferase 6)
- TG (thyroglobulin)
- TM4SF1 (transmembrane 4 L six family member 1)
- TOR1AIP1 (torsin 1A interacting protein 1)
- TRIM2 (tripartite motif containing 2)
- VAV3 (vav guanine nucleotide exchange factor 3)
- ZNF132 (zinc finger protein 132)

Down-regulated or lower (75):
ANKRD10 PPIC NRXN2 STUM DRAM1 IL6ST PTPN13 FKBP4 BLMH ARL2BP REEP4 KLRC3 DTNA ATOX1 CD28 BCL7A WNT7A PPID GNAS BLVRB DGCR6L RBM12B KCNF1 CDK5R1 ADRA1A
DEXI C1QA SH3BP5 C1QB CXCR5 PPAT ATP2B2 ARHGEF16 CTBP2 BLTP2 BHLHE41 B4GALT4 CA5BP1 ZFAND5 GET1 CUL9 IQCH GAS2 CHD3 ASXL2 NPR2 CDKN2A GRWD1 SZRD1 SNX13
WSB2 PIGV KCTD5 RUVBL1 LRRC15 NPY NCK2 CLN8 MBOAT7 BNC2 HOXA11 ADAM11 SMNDC1 BBS4 PC HAVCR1 HLA-DMA FBLN2 AHNAK TMEM161A IL16 EPS8L1 PKLR DOK4 KNG1
